Set: LJP005 MCF10A 24H-radicicol-10
Species: Homo sapiens
Database: Enrichr library LINCS L1000 Chem Pert
Set type: genes differentially expressed after treatment with a drug or compound
Resource: https://clue.io/

Up-regulated or higher (219):
ZNF292, SLC2A3, EPHX1, VAMP1, PIR, SLC7A11, MIR22HG, RNF114, EIF2AK3, CYB5R1, TRAK2, AKAP9, MAP1LC3B, CLU, SERINC3, HTATIP2, CYB561, CRYAB, KEAP1, ALDH2, KYNU, RABEP2, CEBPA, BRD2, BTG1,
DEFB1, ATP2B1, SUCO, RIT1, SOS1, TENT5C, HBB, LOC100129361, PIK3R3, ANKRD12, TRIM38, CBR3, CADM1, NRCAM, PSAP, DUSP3, SELENBP1, SERINC1, BNIP3L, MAP1A, RAPGEF2, FASTKD5, PPM1A, SLC16A7, ATP6V1A,
TTC39A, MLLT11, GLA, FADS2, MAN1A1, ISG20, NQO1, IDI1, UCP2, FOXC1, SULT1A2, ABHD4, MAN2B1, SC5D, KIF2C, ALDOC, GOLGB1, RAB9A, FAM53C, CLEC3B, TUFT1, TPST2, GCLC, CES1, GBE1,
HSPB8, STAB1, GPC3, EGF, P4HA1, FAM8A1, AKR1C1, RRAGC, HSPA1A, KIAA0232, CX3CR1, FAM13B, RAB5IF, KDM5B, NEU1, FCGR3B, LCN2, IFRD1, NCOA1, TAX1BP1, SH3BGR, EMC3, S100P, APOL2, KLF4,
NTRK2, ACSL3, PHTF1, TCN1, BSDC1, SPTLC2, SCPEP1, OSER1, SCD, HSPA6, QPRT, ARMCX3, WIF1, AKR1C2, TMEM59, PPP1R2, OGA, ZNF394, ARHGEF2, RNF11, SELENOP, USP47, PIP, VWA5A, CIDEC,
DHCR7, GABARAPL1, ERBB4, CHMP1B, SLC7A7, UBXN4, CD36, ATF3, TFE3, SLC1A1, BLVRB, PTS, SH3BP5, SIDT2, RIOK3, AKR1B10, WIPI1, GATA3, CDKN1A, ATP1B1, SIK3, DNAJB9, BAMBI, PDK3, CHPT1,
FOXO4, DNAJB2, ZDHHC7, VAV3, HBP1, PIK3C2A, PPP1R15A, ZNF91, GULP1, TXNIP, SECISBP2L, NUDT9, PHF1, TMEM41B, NFE2L1, GLRX, WDTC1, KDM3A, CD59, NUCB2, SLC5A3, LRP10, AP1G1, ULK1, CCPG1,
SULT1A1, HEXIM1, LGALS8, AKAP8L, ATP9A, EAPP, FOLR1, BRAP, KDM6A, FRS2, CEACAM6, NMRK1, DAB2, FADS1, GPX2, IDS, GABARAPL2, CFD, MAP1B, GPX3, MSMO1, ATG4A, RHOQ, DHCR24, NUPR1,
YPEL5, DDIT3, ME1, RTN3, HMOX1, TALDO1, CAP2, ADM, USP14, HMGCS1, G6PD, SQSTM1, KLHL24, TUBB2A, RBP4, RB1CC1, UCHL1, KLHL21, GSTM3

Down-regulated or lower (212):
ABCE1, ABLIM1, ACTN1, ADISSP, ADRB2, ADSL, AGPAT5, AHCY, AK2, AKAP12, AKR7A2, ALDH1A3, ALDH7A1, ANP32A, APEX1, AREG, ARHGDIA, ARHGDIB, BCS1L, BOP1, BUB1, C1QBP, C3, C7, CAD,
CALD1, CAMK2N1, CCNA2, CCNB2, CCND1, CCND2, CCNF, CD44, CDC20, CDK2, CDK4, CEP55, CHGB, CPOX, DDIT4, DDX21, DEFA5, DHFR, DKC1, DLGAP5, DLK1, DNMT1, DPH2, DPYD, DPYSL2,
DSCC1, DUSP4, DUSP6, DUT, EGFR, EGR1, EIF4EBP1, ENO1, ENPP2, EREG, EXOSC2, EXOSC5, F3, FAM216A, FAM3C, FBL, FEN1, FJX1, FKBP5, FTSJ1, FXYD5, GAL, GALE, GART, GINS1,
GINS2, HADH, HES1, HMGA2, HMGB3, HMMR, HS3ST1, IFITM3, IFRD2, IGFBP7, IGL, IL1RAP, IMPDH2, IPO4, IPO5, JADE2, KIF20A, KRT7, LBR, LDHB, LIG1, LMNB1, LMNB2, LSM6, LUM,
MAD2L1, MCM10, MCM2, MCM3, MCM4, MCM6, MCM7, MELK, MRPL12, MRPL15, MRPL3, MRTO4, MSH2, MT1E, MT1F, MT1H, MT1HL1, MT1X, MTHFD1, MYBL2, MYC, NBN, NET1, NHP2, NLE1,
NME1, NOLC1, NOP16, NOP56, NPM1, NPM3, NR2F1, NREP, NT5E, NUP93, OIP5, PA2G4, PAICS, PCLAF, PCSK1, PDLIM3, PDSS1, PFAS, PFKP, PGM1, PHLDA1, PLAT, PLK1, POLD2, POLE2,
POLR1G, PRKDC, PRSS2, PSPH, PUS7, RAD51, RANBP1, RBM3, RBP1, RCC1, RFC2, RFC3, RGS1, RPL22, RPS2, RPS6KA2, RRM2, RRP1B, RRS1, RUVBL1, S100A2, SCG2, SDC1, SERPINA1, SERPINE1,
SERPINE2, SFRP1, SIGMAR1, SLC16A3, SLC25A32, SNAI2, SNRPE, SORL1, SPARC, SRI, SRM, SRSF1, SRSF7, SSRP1, STMN1, STOML2, SYNCRIP, TFDP1, TFPI2, TGFA, TGM2, THBS1, TIMM13, TIMM9, TIMP1,
TMEM176A, TMPO, TNC, TOP2A, TRIM14, TRIP13, TSEN2, TUBB, TYMS, UBE2C, WDR12, ZNF22
